Organism: Homo sapiens
Source: Harmonizome dataset CM4AI KOLF21J CRISPRi Gene Perturbation Atlas
Set type: gene perturbation
Association: gene-gene perturbation associations by differential expression of gene A following perturbation of gene B
Measurement: gene expression by RNA-seq

Increased expression (1):
- IQCB1 (IQ motif containing B1)

Decreased expression (2):
CHD7, ANAPC7

Gene set: NUP98
nucleoporin 98kDa. Signal-mediated nuclear import and export proceed through the nuclear pore complex (NPC), which is comprised of approximately 50 unique proteins collectively known as nucleoporins. The 98 kDa nucleoporin is generated through a biogenesis pathway that involves synthesis and proteolytic cleavage of a 186 kDa precursor protein. This cleavage results in the 98 kDa nucleoporin as well as a 96 kDa nucleoporin, both of which are localized to the nucleoplasmic side of the NPC. Rat studies show that the 98 kDa nucleoporin functions as one of several docking site nucleoporins of transport substrates. The human gene has been shown to fuse to several genes following chromosome translocations in acute myelogenous leukemia (AML) and T-cell acute lymphocytic leukemia (T-ALL). This gene is one of several genes located in the imprinted gene domain of 11p15.5, an important tumor-suppressor gene region. Alterations in this region have been associated with the Beckwith-Wiedemann syndrome, Wilms tumor, rhabdomyosarcoma, adrenocortical carcinoma, and lung, ovarian, and breast cancer. Alternative splicing of this gene results in several transcript variants; however, not all variants have been fully described. [provided by RefSeq, May 2010] (NCBI Entrez Gene Database, 4928)
